# CYP26A1

Organism: Homo sapiens
Source: CM4AI KOLF21J CRISPRi Gene Perturbation Atlas, Harmonizome

Up-regulated genes (266):
KCNF1, SLC9A2, ELF4, FAM24B, SMIM45, S100B, NLRP14, TSHZ1, DZIP3, KCNJ2, OSTN, AKR1C2, DMAP1, PGR, RALGAPB, SLC25A1, OST4, CCDC141, PRSS36, OXT, COL19A1, TMEM255A, CPED1, CLEC4A, BCL2L15,
HIKESHI, LIX1, NEIL3, F5, OR4D9, SLC6A3, RPA4, SLC6A18, SHISA7, KCND3, NMUR1, TFEC, SEC23IP, MRC1, ITPRIP, PCK2, LMNTD1, DUSP2, SERPIND1, TSSK6, C9orf43, ALDH3B1, CPA5, ACKR3, PCP4L1,
SIDT2, TFPI, PTGFR, POMT2, ACVRL1, RERGL, GJD2, ACOT12, KRTAP5-11, SIK3, RAB7B, PI16, NUP50, SLITRK5, MYADML2, PPWD1, NSUN2, TASOR, PAGE4, CNOT10, GADL1, TRIM55, ZNF703, TMPRSS11F, MYOC,
ERCC8, PTPRH, TNFRSF19, CD6, SLITRK3, MRPL36, SMIM40, ORM2, SEL1L2, F11, RICTOR, CARD6, H3C14, LY6G6D, NPAS4, EXD1, ASCL5, ZNF324B, TSLP, ART1, ITGA8, FSCN3, LRRC46, CFAP47, MTMR1,
PCDHGA9, KCNMB1, CENPB, DNAI7, IL17RE, LILRB3, CTSS, SERINC4, GYPB, GPANK1, CD5, TMEM100, KPNA3, NKAPL, KCNJ9, ACOT9, MIP, PUS7, TRIM72, RHOXF2, NRGN, TEX13C, EBI3, SLAMF6, TRPM2,
IFIT1B, DYNAP, NUDT17, DRC1, CFAP107, ERVV-1, DMRTC1B, TRIM31, TBX15, PRDM7, CATSPER4, ESYT3, LIPF, RBP4, POU3F2, OR52I2, CCDC50, FAM90A26, ERMN, OR7A17, FAM131B, DHRS4, PIKFYVE, SIM2, IL21R,
LITAFD, AZGP1, NOD2, PRAMEF6, CD19, NLRP1, DEFB123, RIMS1, PCDHB6, SIAH3, GPR151, COQ7, CFAP99, TDO2, TMEM86A, CYP3A43, GALP, MIOS, PRSS53, PGBDF, C7, CTPS2, ROM1, FAM120C, P2RY6,
MRLN, BAG3, MIOX, CEL, KLK7, SLC2A5, HES5, CCDC83, MAB21L1, GNA15, SMPX, CD248, NUDT12, XPNPEP2, ENKUR, DENND2A, GRIN3A, KLHDC9, SZT2, GCSAML, GK3, FOXC2, NIM1K, SP7, OR14A2,
ABRA, F7, SH2D6, CCR9, RS1, PRR35, CCDC27, MYORG, P2RY2, MMP12, HGF, GP2, FPR2, OR2C1, SLC35D2, CDC42EP1, MPI, NDST4, SLC39A5, TAF9B, PROZ, DCAF12L2, MZB1, NSUN7, CCNP,
GPBP1L1, SCGB3A1, FAM246C, TMPRSS4, FOSB, DNAH12, CFAP74, TMPRSS7, SPINK5, CLCNKA, GIPC3, EEIG2, MS4A4E, CPHXL2, STX19, NHERF1, TOM1L2, EHF, SIK2, ASPA, ERVFRD-1, TMEM176A, KPNA7, LRTM3, NPIPA5,
CIMIP6, LRRC63, RHCE, IKBKG, RNF41, ACKR1, CDHR4, OR1C1, CRYBA1, PLA1A, BNIP2, CYP4F3, DMGDH, LAIR1, TUBGCP5, CEP250
